Gene set: Folate Chromosomal Instability Higher GSE103044 1
Species: Homo sapiens
Database: Enrichr library RNAseq Automatic GEO Signatures Human
Study: GSE103044
Set type: genes differentially expressed between conditions of a GEO RNA-seq study

Up-regulated or higher (250):
SLC12A7, STAT1, DTX3L, TUBAP2, H3-5, RPS4Y1, ENG, SAMD9, STAT2, PSMB9, SAMD9L, UCP2, GRB10, PRICKLE2, BACE2, POU2F2, CNTNAP2, ETV1, RP11-447H19.1, DHX58, CCDC152, FRAS1, MX1, SLC16A9, COL5A2,
ARHGAP4, RP11-296A18.5, C1orf21, HERC5, UGT8, ZNF618, SLIT2, CEACAM1, DMD, TFPI2, OAS1, LGALS3BP, ENDOD1, ETV5, DOCK11, PDIA3P1, NEFL, CBX6, TCF4, EEF1A1P29, VGLL3, COL1A1, HELZ2, EEF1A1P15, LTBP1,
NRK, KRT81, GPNMB, CNTN1, PALLD, GSN, TENM4, TNC, PPIAP22, ISG15, EEF1A1P10, PMEPA1, SUSD2, F2R, ITGA1, GMPR, EEF1A1P5, FTH1P2, SIRPA, LTBP2, PARP9, COL3A1, MYL9, FADS2, RPL4P4,
UCHL1, CLDN1, DDX60L, PARP14, APOBEC3B, RP3-486I3.4, RP11-305L7.5, DDX60, CX3CL1, EEF1A1P12, COL18A1, IFIT1, SMOC1, IFI6, IRF1, BCL11A, FEZ1, BGN, TYMP, OAS3, ADAMTS12, TAP1, SLFN5, MAN1A1, TLE4,
OAS2, TNFRSF21, GAPDHP44, UBBP1, NLRC5, NUP210, B2M, RIMS2, PLA2G4A, ITGA4, NFE2L3, RP11-538P18.1, PML, TMEM132A, VIM, RPSAP11, TLR3, SERPINB7, CPVL, IFI35, FST, IFIH1, PDPN, EEF1A1P17, RPLP0P6,
WNT5A, SQSTM1, ENC1, CCL5, PARP10, IRF7, SLC1A4, COL6A2, IRF9, POTEKP, SAMHD1, APOL2, GBP1, AC108039.1, AC099535.4, APOL3, TRIM14, COL1A2, CPT1A, IFIT2, LOXL1, IFITM1, PRSS23, EEF1A1P16, SP110,
MCOLN3, UBE2L6, TGM2, HES2, RPL31P11, TUBA1A, TPM1, RPL4P3, RP11-159H3.1, TDRD7, CHSY3, ZC3HAV1, CPS1, TRANK1, CAMK4, PDCD1LG2, EEF1A1P27, ARHGAP25, ADAM19, OASL, TRIM21, CFH, USP18, ITGA2, LAP3,
EDARADD, FARP1, CTC-512J14.7, MACC1, RPSAP31, KSR1, CASP1, CDH2, SHFL, PLAU, ALPL, IFI44, AQP1, LOX, SORL1, ADAMTS5, MCAM, RP11-147K6.2, RPL24P4, SULF2, RPSAP53, RP11-759L5.2, UBA7, PLSCR1, MRC2,
N4BP1, HLA-B, RP11-864N7.2, PRRX1, RIGI, AC091654.7, ITGB5, TRIM22, SLPI, FN1, ADAR, RP3-406A7.1, TUBB2A, LRRN1, PARP12, RP11-104D3.2, APOL1, NUAK1, DDX3Y, NPAS2, PMAIP1, TIMP1, RP11-214N15.5, EEF1A1P7, IFITM3,
NRCAM, CLCA2, LRIG1, SLC15A3, NT5E, SCD5, ARL4C, MAP2, RP11-388B24.4, ANPEP, PKLR, AMOT, MARCKSL1, ALDH1L2, HERC6, SRPX, ADGRL2, IFIT3, MFAP5, SAA1, IFIT5, HSPA1L, IGFBP7, RPSAP28, THY1

Down-regulated or lower (250):
ZNF185, DERA, ANP32E, RHOBTB3, MYLK, UBAC2, FOSL2, TAX1BP1, DLG1, MCU, PRR11, KRT13, LAPTM4A, MAL2, SH3BP2, PRICKLE1, ALDH3A2, CLIC4, MYZAP, CCDC85C, NCAPD2, BNIP3, RAD21, SPTBN2, CXXC5,
JARID2, CACNG4, EZR, GDF6, NUSAP1, ADGRG6, KIF20A, NHERF2, TMEM123, GTSE1, SERPINB5, DNER, AGPAT5, EPHA3, ANLN, PPL, NTN4, EEF1A1, ADAP1, EVI5, STARD13, TSC22D3, TFRC, PITPNM3, DAPK1,
YES1, RUNX2, HIPK2, SPIN1, STK24, MMP28, MYH14, KLHL4, UPK3BL1, MBOAT2, LAMA5, NANOS1, HACD2, IL6R, PTPRB, ANK1, IRX2, CA9, PPARG, MPRIP, IL20RB, PAQR5, CD109, DSG2, GREB1L,
PLEKHA7, HMGB2, CCNF, BHLHE41, ZDHHC20, B3GNT5, PRX, RFFL, KANK4, CCBE1, DLGAP5, GAS2L3, PNLIPRP3, NTN1, A4GALT, MIB1, RALB, ARHGAP19, CYP26B1, HIF3A, FLRT3, MTSS2, HOMER2, ALPP, MTSS1,
SDC3, TWIST1, RPL9, NR5A2, RHPN2, EHBP1, NDRG1, BMP4, EGFR, ABLIM3, TFCP2L1, LMNB1, ALS2CL, ADAMTSL5, SCNN1G, MGST1, ABCG2, NPNT, GOPC, EPS15, LHFPL2, WEE1, GTF2F2, VILL, TBC1D8,
LOXL2, KTN1, PAQR7, NAB1, DPY19L1, SULT1E1, GSK3B, PER3, VSIR, ALOX15B, RARG, SYT14, PCDH1, AFAP1, BZW1, GLUD1, EMP2, ATP11B, SCEL, CNTRL, SLC2A1, ARFRP1, ADGRA3, CYP1B1, ADIRF,
ZNF395, VARS2, PPP2R5E, ARK2C, ID3, KANK2, ALPG, ADAM9, WNT10A, EFNB2, CTNNA1, GRHL2, ZMAT3, NEMP2, MALL, ABHD2, TIPE1, RTN4RL1, HKDC1, PTGFR, TMOD3, RALGPS2, SUN2, PATJ, FAM167A,
TNIK, HOXC13, ACSL3, ELFN2, MCM6, AP1S3, TEF, ZBTB16, SLC7A5, STXBP5, NEBL, KLHL5, WDFY1, ZMYND8, SERTAD2, AKAP13, SMS, LRRFIP1, KDM1A, RAB3D, HPSE, LGALS3, KIF13B, NGEF, RNF145,
PIK3C2B, WWC3, SLC37A2, ASAP2, PDK1, SOCS2, DYM, DIP2B, PITPNC1, ID1, SERPINB13, CCNB1, RDX, PLEKHA5, FTH1, GPAT3, CPZ, UNC5B, CCDC91, UNC13D, NMU, CDKN3, CRYBG2, HYCC1, PIF1,
RNF24, KLF5, ARHGAP29, CDC20, MYO1B, ADAMTSL4, PLEKHA2, TEX15, ZNRF2, GLTP, AHRR, MAP3K5, CIT, LPCAT4, LDHA, DBP, RXRA, SH3TC1, PSRC1, PIMREG, ALDH1A3, ASAP3, CEP250, POLR2J3, FKBP5
